# CPC014 HCC515 6H-hy-50767-10.0

Organism: Homo sapiens
Source: Enrichr library LINCS L1000 Chem Pert
Set type: genes differentially expressed after treatment with a drug or compound
Resource: https://clue.io/

Up-regulated or higher (32):
LRPAP1, ATXN2L, IFT81, ADCY2, PLXNB1, BCLAF1, RIMS2, ACAA2, HBB, CORO1A, SRC, DECR2, APOOL, ALDH1L1, C5, MAGI1, ACOX3, RNPS1, SLC38A7, PPIA, FAM20B, ACOX1, CR2, PRX, NQO2,
PLK1, NPHP4, LSM14A, SLC30A10, SLC38A6, AVIL, SRPK3

Down-regulated or lower (40):
DAXX, TSPAN4, ACRV1, CCNK, FBXO5, NALF2, ATP9B, CRISP3, HTR3A, ABRAXAS2, CHRNG, HNRNPH2, CGREF1, AKR1C1, EED, FOLH1, LDAH, MELK, ARPC2, IL1B, NPBWR2, SMC4, APOOL, KDELR2, KHDC4,
GNAS, EPS8, SGF29, DENR, HCN2, KHDRBS3, DMAC2, H2AC4, CTRB2, CD6, DNAL4, RAB31, INPP1, PXDC1, ATP6V1D
